Gene set: CPC006 HA1E 6H-hdac6 inhibitor isox-10.0
Species: Homo sapiens
Database: Enrichr library LINCS L1000 Chem Pert
Set type: genes differentially expressed after treatment with a drug or compound
Resource: https://clue.io/

Up-regulated or higher (179):
ARHGAP28, COCH, NPM1, CREG1, AR, ITGA8, CYP1B1, KAZALD1, CPOX, ATP6V1F, FEN1, DST, ATP6V0E1, FBXO24, ISOC1, EXOG, HSPH1, GABRA6, KIR3DL1, IL22RA1, TAF7L, FAM182B, KIF18A, TMEM97, MEST,
ANXA11, BAP1, APBB2, FOXJ2, CTNNA1, APAF1, CRISP1, NUDCD3, ESYT1, ABRAXAS2, CCDC144A, CXCL5, FOSL2, ATAD2, KCNA2, ZNF586, DLGAP2, DRD1, C2CD2L, RAB3GAP2, CD93, CD33, AP1S1, TCP10L3, NAXD,
CHRDL1, CNOT3, KCNA10, ARHGAP35, APEH, NPAS2, P2RY14, APOE, ARHGAP33, ERG28, ITPK1, GNB5, IFT74, GNAI3, CALCRL, ANAPC5, ALDH7A1, ARHGEF18, CACNB2, BAX, SLC17A7, ADGRG1, DCTN5, CMPK1, UBE2C,
ATP9B, ADAM17, GULP1, GABBR2, ORC1, CAPRIN1, ATRX, KIF18B, AKAP13, ARL4C, FBXL12, PLS1, LAMA3, ABCA3, KCNQ1, ARFIP2, ZNF821, AKR1C2, TCF21, VWA7, HLA-DRA, FOXN3, RBCK1, HNRNPH2, MELK,
CEACAM3, COL18A1, MCOLN1, IDH3A, KAT2B, ADAMTS7, DLEC1, KAZN, RADX, NABP2, CHMP4A, MTERF3, ELP3, PXMP2, ARID1A, WWC2, ADH5, ETAA1, IFNW1, GALNT3, P2RY2, CPNE6, RETREG2, CA12, ABI2,
STUM, ACSBG1, COPS8, C6orf47, PPM1G, EMG1, WASHC3, IGSF3, GADD45A, ANGPTL2, PLCB3, NRXN2, NOTCH1, IGHM, CYP11A1, CTSS, FBXO9, DNAH3, TAF9B, PSEN1, COL1A1, HMOX2, DAP, TEDC2, CCNA1,
AURKA, CUL4B, ADAMTS8, CDC14B, PMAIP1, AHCYL2, FERMT2, MAP3K4, CDS2, ALMS1, CLPX, DHRS12, ALAD, DDX52, IL18RAP, PROS1, FBL, TRIM2, LAP3, DKC1, COPS7B, DMTN, APBA1, NRSN2, EN1,
GDF11, ENPP1, CCR9, CD8B

Down-regulated or lower (133):
- ABL2 (ABL proto-oncogene 2, non-receptor tyrosine kinase)
- ACVR1 (activin A receptor type 1)
- ADAMTS12 (ADAM metallopeptidase with thrombospondin type 1 motif 12)
- ADGRE3 (adhesion G protein-coupled receptor E3)
- ADM (adrenomedullin)
- AGAP1 (ArfGAP with GTPase domain, ankyrin repeat and PH domain 1)
- AHI1 (Abelson helper integration site 1)
- AHNAK (AHNAK nucleoprotein)
- AIMP2 (aminoacyl tRNA synthetase complex interacting multifunctional protein 2)
- AK4 (adenylate kinase 4)
- AKT3 (AKT serine/threonine kinase 3)
- AMD1 (adenosylmethionine decarboxylase 1)
- AP1M2 (adaptor related protein complex 1 subunit mu 2)
- AP3D1 (adaptor related protein complex 3 subunit delta 1)
- APAF1 (apoptotic peptidase activating factor 1)
- APOBEC3G (apolipoprotein B mRNA editing enzyme catalytic subunit 3G)
- ARHGAP25 (Rho GTPase activating protein 25)
- ARHGAP32 (Rho GTPase activating protein 32)
- ARHGEF40 (Rho guanine nucleotide exchange factor 40)
- ARID5B (AT-rich interaction domain 5B)
- ARL3 (ARF like GTPase 3)
- ASGR1 (asialoglycoprotein receptor 1)
- ATP6V0E1 (ATPase H+ transporting V0 subunit e1)
- ATP6V1D (ATPase H+ transporting V1 subunit D)
- ATRX (ATRX chromatin remodeler)
- AUP1 (AUP1 lipid droplet regulating VLDL assembly factor)
- B4GALT7 (beta-1,4-galactosyltransferase 7)
- BABAM2 (BRISC and BRCA1 A complex member 2)
- BAHCC1 (BAH domain and coiled-coil containing 1)
- BCAM (basal cell adhesion molecule (Lutheran blood group))
- BCR (BCR activator of RhoGEF and GTPase)
- BIN1 (bridging integrator 1)
- BLZF1 (basic leucine zipper nuclear factor 1)
- BMP4 (bone morphogenetic protein 4)
- BPHL (biphenyl hydrolase like)
- C2CD2 (C2 calcium dependent domain containing 2)
- CADM4 (cell adhesion molecule 4)
- CALML3 (calmodulin like 3)
- CALML4 (calmodulin like 4)
- CAMK2G (calcium/calmodulin dependent protein kinase II gamma)
- CAMSAP1 (calmodulin regulated spectrin associated protein 1)
- CAMSAP2 (calmodulin regulated spectrin associated protein family member 2)
- CAPN1 (calpain 1)
- CAPZA2 (capping actin protein of muscle Z-line subunit alpha 2)
- CASP3 (caspase 3)
- CBX3 (chromobox 3)
- CCHCR1 (coiled-coil alpha-helical rod protein 1)
- CD52 (CD52 molecule)
- CDH18 (cadherin 18)
- CISD1 (CDGSH iron sulfur domain 1)
- CLASRP (CLK4 associating serine/arginine rich protein)
- CLTC (clathrin heavy chain)
- COL5A1 (collagen type V alpha 1 chain)
- CROCC (ciliary rootlet coiled-coil, rootletin)
- CSPG5 (chondroitin sulfate proteoglycan 5)
- CTNND1 (catenin delta 1)
- CTRL (chymotrypsin like)
- CXCR4 (C-X-C motif chemokine receptor 4)
- CYFIP2 (cytoplasmic FMR1 interacting protein 2)
- DAXX (death domain associated protein)
- DDAH2 (DDAH family member 2, ADMA-independent)
- DDX3X (DEAD-box helicase 3 X-linked)
- DKK3 (dickkopf Wnt signaling pathway inhibitor 3)
- DMAC2L (distal membrane arm assembly component 2 like)
- DNAI2 (dynein axonemal intermediate chain 2)
- DNAJC6 (DnaJ heat shock protein family (Hsp40) member C6)
- EHD1 (EH domain containing 1)
- EIF4G1 (eukaryotic translation initiation factor 4 gamma 1)
- ELMO1 (engulfment and cell motility 1)
- ENO3 (enolase 3)
- EPHA4 (EPH receptor A4)
- EPHB1 (EPH receptor B1)
- ESR2 (estrogen receptor 2)
- EYA2 (EYA transcriptional coactivator and phosphatase 2)
- FBXO28 (F-box protein 28)
- FERMT2 (FERM domain containing kindlin 2)
- FGA (fibrinogen alpha chain)
- FGF18 (fibroblast growth factor 18)
- FOXI1 (forkhead box I1)
- GAA (alpha glucosidase)
- GABRA5 (gamma-aminobutyric acid type A receptor subunit alpha5)
- GAL (galanin and GMAP prepropeptide)
- GAPDH (glyceraldehyde-3-phosphate dehydrogenase)
- GET1 (guided entry of tail-anchored proteins factor 1)
- GFI1B (growth factor independent 1B transcriptional repressor)
- GMIP (GEM interacting protein)
- GNPDA1 (glucosamine-6-phosphate deaminase 1)
- GORASP2 (golgi reassembly stacking protein 2)
- GOSR2 (golgi SNAP receptor complex member 2)
- GPATCH3 (G-patch domain containing 3)
- GRIN1 (glutamate ionotropic receptor NMDA type subunit 1)
- H2AC8 (H2A clustered histone 8)
- H3C3 (H3 clustered histone 3)
- H3C8 (H3 clustered histone 8)
- HFE (homeostatic iron regulator)
- HILPDA (hypoxia inducible lipid droplet associated)
- HLA-DMA (major histocompatibility complex, class II, DM alpha)
- HNRNPA3P1 (heterogeneous nuclear ribonucleoprotein A3 pseudogene 1)
- HOXA11 (homeobox A11)
- HRC (histidine rich calcium binding protein)
- HROB (homologous recombination factor with OB-fold)
- IL4R (interleukin 4 receptor)
- JMJD6 (jumonji domain containing 6, arginine demethylase and lysine hydroxylase)
- JPT2 (Jupiter microtubule associated homolog 2)
- KCNK5 (potassium two pore domain channel subfamily K member 5)
- KNG1 (kininogen 1)
- LINC01565 (long independently transcribed non-coding RNA 1565)
- LYRM1 (LYR motif containing 1)
- MAPKAPK2 (MAPK activated protein kinase 2)
- METRN (meteorin, glial cell differentiation regulator)
- MNAT1 (MNAT1 component of CDK activating kinase)
- MYL9 (myosin light chain 9)
- NTRK2 (neurotrophic receptor tyrosine kinase 2)
- NUDT21 (nudix hydrolase 21)
- NUS1P3 (NUS1 pseudogene 3)
- NUSAP1 (nucleolar and spindle associated protein 1)
- PCM1 (pericentriolar material 1)
- PRKAR1B (protein kinase cAMP-dependent type I regulatory subunit beta)
- PTPN1 (protein tyrosine phosphatase non-receptor type 1)
- PTPRK (protein tyrosine phosphatase receptor type K)
- RECK (reversion inducing cysteine rich protein with kazal motifs)
- RFC2 (replication factor C subunit 2)
- RFX5 (regulatory factor X5)
- RPN1 (ribophorin I)
- SATB1 (SATB homeobox 1)
- SH3BP5 (SH3 domain binding protein 5)
- SMNDC1 (survival motor neuron domain containing 1)
- TCERG1 (transcription elongation regulator 1)
- TMCO1 (transmembrane and coiled-coil domains 1)
- TOP2A (DNA topoisomerase II alpha)
- TP53BP1 (tumor protein p53 binding protein 1)
- TRMT5 (tRNA methyltransferase 5)
- TUBB6 (tubulin beta 6 class V)
